Gene set: CPC012 A375 6H-t7765-10.0
Species: Homo sapiens
Database: Enrichr library LINCS L1000 Chem Pert
Set type: genes differentially expressed after treatment with a drug or compound
Resource: https://clue.io/

Up-regulated or higher (167):
ABCA5 ADCY2 ADH1B ADH5 AKR1C2 AKT1 ALG8 ANP32A AP2S1 APOE ARHGAP28 ARHGAP35 ARHGEF3 ARIH1 ARL4A ASB4 ASRGL1 ATP11A ATP11B ATP2B1 ATP6V0E1 BAHCC1 BAP1 BBLN BCR
C11orf71 C2CD5 C5 CACNG4 CAPG CARMIL1 CBLL1 CCDC144A CCDC177 CCDC59 CCHCR1 CCL25 CDC40 CDH3 CDHR1 CDKN2D CENPS CEP135 CEP72 CEP83 CHMP4A CHST5 CNTN1 COL8A2 COPS7A
CORO1A CPD CRTAP CTBP2 CTF1 CYP51A1 CZIB DCAF10 DDX28 DGCR6L DHX9 DNAH9 DNMT3L DPM2 DR1 DTNA DYNC2LI1 EDEM3 EIF2S2 ELAC2 ELAVL2 ENC1 ENDOU ENSA ENTREP3
EPAS1 EPN2 EPOR ERAP1 ERLIN1 ETV5 EZH1 EZH2 FBN1 FBXL12 FERRY3 FLAD1 FRS3 FSCN1 GABRA3 GABRB3 GADD45A GDI2 GGCX GID8 GRID2 GRIK1 GRSF1 GZMA HAVCR1
HCRTR2 HEMK1 HLA-B HLA-C HLF HNF4G HOMER2 HSD17B11 HYMAI IFNA2 IFNW1 ITGB5 IVNS1ABP JPT2 JUN KCNF1 KIF5C KLK13 L1CAM LOXL3 LSM14A MAIP1 MAPKAPK5-AS1 MNAT1 MTERF3
NOSIP NPM1 NPM3 NQO2 NR0B1 NR0B2 NRG1 OR2B2 OSER1 PLS1 PLSCR2 PLXDC1 POLD4 POLE2 PRCP PRKAG2 RBM15B REX1BD RFX1 RIMS2 RNASEH2A SLC14A2 SLC22A1 SLC25A13 SLC29A1
SLC30A10 SMNDC1 SRC SSBP2 TBC1D1 TCERG1 TGFB2 TMEM39B TPM1 UBE2C UBQLN2 UGCG VEGFA VWA7 YJU2 ZNF512B ZNF821

Down-regulated or lower (86):
- ZNF586 (zinc finger protein 586)
- ASB1 (ankyrin repeat and SOCS box containing 1)
- CIC (capicua transcriptional repressor)
- BHLHE40 (basic helix-loop-helix family member e40)
- AAMDC (adipogenesis associated Mth938 domain containing)
- COL4A6 (collagen type IV alpha 6 chain)
- ELMO1 (engulfment and cell motility 1)
- FCAR (Fc alpha receptor)
- KNOP1 (lysine rich nucleolar protein 1)
- ATP5MG (ATP synthase membrane subunit g)
- EGFR (epidermal growth factor receptor)
- CHL1 (cell adhesion molecule L1 like)
- GPRASP3 (G protein-coupled receptor associated sorting protein family member 3)
- VAMP1 (vesicle associated membrane protein 1)
- RPN1 (ribophorin I)
- HFE (homeostatic iron regulator)
- COPB2 (coat protein complex I subunit beta 2)
- ATN1 (atrophin 1)
- GPATCH3 (G-patch domain containing 3)
- COL5A1 (collagen type V alpha 1 chain)
- HROB (homologous recombination factor with OB-fold)
- PRUNE1 (prune exopolyphosphatase 1)
- ACTB (actin beta)
- FN1 (fibronectin 1)
- CEACAM5 (CEA cell adhesion molecule 5)
- CNOT4 (CCR4-NOT transcription complex subunit 4)
- AICDA (activation induced cytidine deaminase)
- CD68 (CD68 molecule)
- ENOPH1 (enolase-phosphatase 1)
- CYP1A1 (cytochrome P450 family 1 subfamily A member 1)
- TNFRSF4 (TNF receptor superfamily member 4)
- FERMT2 (FERM domain containing kindlin 2)
- ATP6V0E1 (ATPase H+ transporting V0 subunit e1)
- GTF2A1 (general transcription factor IIA subunit 1)
- DPY19L2P2 (DPY19L2 pseudogene 2)
- METTL4 (methyltransferase 4, N6-adenosine)
- COL11A2 (collagen type XI alpha 2 chain)
- APAF1 (apoptotic peptidase activating factor 1)
- ARHGEF12 (Rho guanine nucleotide exchange factor 12)
- CDH18 (cadherin 18)
- GFI1B (growth factor independent 1B transcriptional repressor)
- CDC14A (cell division cycle 14A)
- DUSP3 (dual specificity phosphatase 3)
- RPAP1 (RNA polymerase II associated protein 1)
- STAT5B (signal transducer and activator of transcription 5B)
- ANKRD12 (ankyrin repeat domain 12)
- TFDP1 (transcription factor Dp-1)
- EIF4G1 (eukaryotic translation initiation factor 4 gamma 1)
- DNPH1 (2'-deoxynucleoside 5'-phosphate N-hydrolase 1)
- ATP5MJ (ATP synthase membrane subunit j)
- CCL5 (C-C motif chemokine ligand 5)
- ATP2B1 (ATPase plasma membrane Ca2+ transporting 1)
- DAXX (death domain associated protein)
- GPR25 (G protein-coupled receptor 25)
- BABAM2 (BRISC and BRCA1 A complex member 2)
- OXCT1 (3-oxoacid CoA-transferase 1)
- ALDH9A1 (aldehyde dehydrogenase 9 family member A1)
- EP300 (EP300 lysine acetyltransferase)
- FH (fumarate hydratase)
- CD47 (CD47 molecule)
- CENPC (centromere protein C)
- TIMM17B (translocase of inner mitochondrial membrane 17B)
- FOXN2 (forkhead box N2)
- AHCYL2 (adenosylhomocysteinase like 2)
- CRYBB1 (crystallin beta B1)
- LOC100170939
- EML3 (EMAP like 3)
- CD81 (CD81 molecule)
- KCND3 (potassium voltage-gated channel subfamily D member 3)
- RUVBL1 (RuvB like AAA ATPase 1)
- NGRN (neugrin, neurite outgrowth associated)
- MELK (maternal embryonic leucine zipper kinase)
- H2AC8 (H2A clustered histone 8)
- ADO (2-aminoethanethiol dioxygenase)
- CES3 (carboxylesterase 3)
- DEGS1 (delta 4-desaturase, sphingolipid 1)
- LSR (lipolysis stimulated lipoprotein receptor)
- HGF (hepatocyte growth factor)
- ATP8B4 (ATPase phospholipid transporting 8B4 (putative))
- PPARD (peroxisome proliferator activated receptor delta)
- PHGDH (phosphoglycerate dehydrogenase)
- CDC16 (cell division cycle 16)
- HSPH1 (heat shock protein family H (Hsp110) member 1)
- PCM1 (pericentriolar material 1)
- CNIH1 (cornichon family member 1)
- CASP3 (caspase 3)
